Set: PYM-50028
Species: Homo sapiens
Database: Enrichr library LINCS L1000 Chem Pert Consensus Sigs
Set type: genes differentially expressed after treatment with a drug or compound
Resource: https://maayanlab.cloud/sigcom-lincs/#/Download

Up-regulated or higher (249):
CUX1, MN1, DCLK1, MAEA, TYMS, PUF60, MYRF, DUSP7, TLE1, CHST2, ADO, ITIH5, KIF5B, LPCAT1, SCGB2A1, FEN1, CRKL, RAD23A, SUB1, P2RX5, PCLAF, DLK1, SERPINA1, USP13, RBPMS,
LRIG1, GALNT2, ENPEP, SPOCK1, HEPH, NLGN4X, MAF, RTN1, MTRR, TRIM14, MEST, PAFAH1B1, TMCC1, FUT1, SLC6A8, PCGF3, NCK2, YTHDC2, ERBIN, PCNA, SLCO4A1, MB, DDAH1, EPB41L3, LPL,
APOD, GAREM1, RAB8A, MMP2, STX18, TRAPPC3, HIC2, CARD10, FANCI, CCDC86, NPTX2, PYROXD1, GSTA1, MX1, CD36, AXL, RBM38, NPY1R, SLC61A1, PFKFB3, PRAME, SLN, NXN, USP21, BOP1,
PROM1, ADI1, ABHD3, RTN2, FRZB, PRDX2, CFD, SLC46A3, IMPA2, KCNS3, MTCL1, DNALI1, NID1, PAXIP1, PDZD2, PHACTR2, TIMP1, LAMB1, COL10A1, HOXC6, TCN1, ANGPTL4, CNDP2, FBXL14, ADCY9,
THBS2, ISCA1, MT1E, NIT1, CA12, LMCD1, HIRA, TPPP3, MTUS1, ELAC2, HOXB6, LSM5, GNAS, TACC2, FMOD, POLE2, ZNF562, LY6E, HOXC10, IKZF1, KCNK3, MT1M, LOXL2, RPN1, FBN2,
PTGIS, ANK2, ACSL1, SDF2L1, TPM3, SLBP, IFIT1, LEF1, DENND1B, IPO13, MCM6, DYNC1LI1, DTL, PLAAT3, RUVBL1, PFDN4, RBM34, SLC3A1, GAL, FOXO1, KANSL2, SLC26A2, HNRNPA1, F13A1, ZBTB16,
TGFBI, CREBBP, FKBP5, TNNI2, GOLM1, MGLL, NOTCH1, PDLIM3, FBN1, SLC30A1, PLEKHM1, PHTF2, GRIA2, MFAP5, PTPRE, SLC29A1, CALML4, ARG2, NNMT, DCHS1, RETREG1, RET, NRIP1, FKBP4, CDC45,
HOXB2, METRN, SLC35D1, SPON2, TOP2A, FEZ1, SCGB1D2, PXDN, KBTBD11, PRKCB, DNMT1, ASPN, TM9SF3, LIMCH1, PDLIM5, HMOX2, TACC3, CD320, TMT1A, CARMIL1, PLIN2, INPP4B, PFKM, LYZ, DEGS1,
MRPL19, CDC20, CXCL14, ZHX2, DNAJA3, GALC, FZD2, EFR3A, PPOX, UAP1, SCRG1, EEF1A2, PDGFRL, SLC37A4, HAUS3, CTBP1, PPM1H, NOP14, ZBTB20, CELSR1, FRY, NME3, ZNF586, ASRGL1, C2CD5,
PIK3C2B, EXT1, SLC38A1, TGFBR3, TXNIP, ZNF281, SCAF4, DPP4, NFATC3, MAGEB2, CILP, TUBG1, AHNAK2, RCAN2, PTP4A3, PCSK5, SMYD3, PROCR, AMIGO2, NAT1, FOXM1, CDC7, ADRM1, MSLN

Down-regulated or lower (241):
ACTA2 ADD3 AIM2 AK4 AKR1A1 AKR1B1 AKR1B10 AKT3 ALCAM ALDH3B2 ALDOC AP1S2 APOBEC3B APOC2 APP AREG ARPC1A ATF3 ATP2B1 ATP6V1C1 ATP6V1G1 AZIN1 BAMBI BCL2A1 BEX1
BHLHE41 BIRC3 BSPRY BTG1 BTG3 CAPG CCL5 CCN1 CCNG1 CD40 CD52 CD59 CD79A CD83 CDH1 CDH3 CDKN1A CES1 CHST15 CLDN4 CLDN8 CLEC11A CLEC2B CLIP4 CLU
CNN1 COCH COG7 CRIPT CST3 CSTA CSTB CX3CL1 CXADR CXCL1 CXCL10 CXCL12 CXCL2 CXCL3 CXCL8 CXCL9 CYCS CYP51A1 DEFB1 DHCR24 DHRS2 DSP DUSP2 DUSP5 EIF4A3
EIF5 ELF3 EMP1 EPHX1 ERAP2 EREG FAM107A FAM117A FAM171A1 FERMT1 FLNA FOSB FOSL2 GBP1 GGA1 GGH GJA1 GM2A GOLT1B GRAMD2B GSTM3 HACD3 HMGCS1 HMGCS2 HSPA6
HSPB1 HSPD1 ICAM2 ICAM3 ID1 ID3 ID4 IDI1 IFI30 IGLL1 IL1RN IL2RG INSM1 IRF1 JAG1 KLF2 KLF6 KLHL24 KRCC1 KRT13 KRT14 KRT17 KRT5 KRT6A KYNU
LAMP3 LCN2 LMBRD1 LMNA LSS LTA4H LY6D LY96 MAFF MAL MARCKS MATN2 MED6 MIF MMP12 MREG MRPS16 MSMO1 MTCH1 MYO5A MZB1 NEBL NEU1 NFKBIE NINJ1
NPC2 NQO1 NR1D2 NR3C1 NR4A1 OGA OLFM4 PAH PBX3 PERP PFKL PHACTR1 PHF1 PHLDA1 PI3 PIK3R3 PJA2 PLAT PLGRKT PLPP3 PNRC1 POU2AF1 PRR7 PSME1 PTX3
RAB27A RALB RAP2A RARRES1 RDH11 REEP5 RELN RGS20 RHEB RHOB RHOC RIOK3 RMND1 RNF167 ROBO1 RPL29 RPL36 RPS5 RRAGD S100A2 S100A7 S100A9 SAT1 SATB2 SC5D
SCD SCML1 SELE SERPINB2 SERPINB4 SERPINI1 SKAP2 SLC7A11 SMCO4 SPRR3 SPTSSA SQLE SSR4 ST6GALNAC2 STC1 STEAP1 SUMO3 SWAP70 TCEAL9 TCIM THBS1 TM4SF1 TMEM38B TMOD3 TNFAIP2
TNFAIP3 TOX3 TRIB1 TSC22D1 TSPAN31 TTC3 TUBB2A TXN TYRP1 UBE2E3 UBQLN2 UCHL1 WFDC2 YIPF5 YWHAZ ZNF274
